AA-46-GL76_10uM
Homo sapiens, Harmonizome dataset NIBR DRUG-seq U2OS MoA Box Gene Expression Profiles

Dose=10uM, Chloroquine, Apoptosis Inducers;Thiamine uptake inhibitor targeting SLC19A3 (Novartis, 2719)

Link: https://pubchem.ncbi.nlm.nih.gov/compound/2719
Set type: drug perturbation
Association: gene-drug perturbation associations by differential expression of gene following drug perturbation
Measurement: gene expression by RNA-seq

Increased expression (347):
FKBP1A, TPI1, GAPDH, ARF1, LOC112694756, DDIT4, RHOG, NDUFA11, LMNA, TUBB, ENO1, S100A9, RNPEP, C12orf57, PRRX2, PKIG, GUK1, LGALS1, MVD, CA9, GRINA, SAP30BP, RRP9, SLC3A2, C1QL1,
MZT2B, OAZ1, KRT17, FADS2, VKORC1, SEC61A1, IMPDH2, MT1E, S100A6, EDARADD, ALDOC, GRN, CIB1, FDPS, NUCB1, SCD, DHCR7, AGTRAP, VPS28, FES, HDLBP, TNIP1, NT5DC2, APEH, MZT2A,
LSM7, SERP1, RPS5, UCK2, ATP6V0B, ERG28, TIMP1, CTSD, APRT, PNPLA6, PGK1, ECI1, CDC20, SDC4, PCOLCE, ERGIC3, RPS15, TBCB, PRAF2, HDAC5, GSTP1, RHOC, PFKL, GALE, YIF1A,
P4HB, FBLN1, CALR, HSD17B10, FAM174C, PLEC, FXYD6-FXYD2, LMBR1, RPL28, HMGA1, TPRA1, LGALS3BP, MVP, SLC2A1, SURF1, NTMT1, MFGE8, RPL37A, ITM2C, ROMO1, PLXNB2, SNRPB, PRR11, PPP2R1A, BLVRB,
TIMM17B, ABHD14B, ZNRD2, KRT8, LAMTOR4, SHANK3, COA8, SDC3, EIF4EBP1, PDLIM4, VAPA, BSG, NSDHL, PRPF38B, PHPT1, RPS2, CLPTM1, TMEM9, MTFP1, NAA60, PPP1CA, LMF2, TNNI3, MLF2, FTL,
NAT14, MT2A, KRT81, PLOD1, CDR2L, CORO1B, CASQ1, RPL18A, CAVIN1, MCM6, ATP5F1D, UBL4A, ZSWIM8, SCAND1, ARC, ITGA3, ZNF740, UBXN1, MT3, NDUFB10, TRPM2, QPRT, SCYL1, FAM162A, COX8A,
CCL4, NDUFS7, MYL12B, LINC02762, CLCN7, MFAP2, YDJC, NDUFA3, COX6B1, MRPL13, ACTN4, MAPK12, RABAC1, RASSF7, AP1M1, UBC, LDHA, LSR, RNF31, SHBG, SERPING1, LRRC75A, CIAO2B, SH3D19, RPS27,
CD81, FASN, ORAI1, TBC1D10C, DLGAP3, RPS18, NDUFB7, GPNMB, NAA10, SELENON, PAQR4, MRC2, POLD2, CENPM, LYPLA2, MAFF, CSDC2, ENO2, CNPY3, LAMTOR1, TECR, GTF2F1, FDFT1, ABHD4, SSR4,
RNASET2, COX5B, THEM6, GPC1, RPS14, SH2D3C, GPX4, PTP4A3, TLE5, FBXW5, HSPB1, FIBCD1, EIF5AL1, HS1BP3, GET3, GSDMD, METTL26, NDRG1, PKMYT1, IMPDH1, TOM1, MAP2K2, NOP10, SSNA1, SLC25A39,
TNFRSF12A, HDAC3, CTSA, EMP3, SERF2, PFKFB4, NF2, TPM2, TXNRD2, ARHGEF25, MAPKAPK2, RPL15, CTU1, MAP1S, UQCR10, RPL41, ATOX1, NOP53, IDH3G, MICOS13, STX10, SMIM29, SH3GLB2, BCAR1, MBOAT7,
TMEM258, RNF181, AP2S1, FXYD5, EPG5, BCL2L2-PABPN1, EIF3G, PHC2, UBE2L3, BOK, TNS4, EEFSEC, SHISA5, GSN, RPL18, TXNL4B, MPG, BMP1, APBB1, TMSB10, ADGRE5, SLC35B2, CSF2, VEGFB, ANKRD16,
NPRL3, COPE, BAG6, HM13, CLTB, CHPF, SRMS, CTDSP1, REEP2, PRDM16, FAU, ASL, PTOV1, CDK9, PMM1, CYB5R3, NTNG2, MYO1E, RUNX1, ASPSCR1, LY6E, CAMK1, VCX2, PPP1R35, RPS9,
PYCR1, RPL35A, NADSYN1, KRT80, IFITM3, RAB35, PHGDH, DISP3, ATP5MC2, CARHSP1, RPN1, ARF5, TEX264, ZYX, MYDGF, TWF2, HMOX1, GABARAP, KRT7, BAX, NOC4L, MAN1C1, ALG3, MUC12, TAGLN,
ABHD14A-ACY1, DENND10, MAGI1, TAGLN2, RNASEK, RPP21, NR4A1, NAB2, ADAMTSL5, CD151, CLU, COL12A1, NCSTN, AGPAT2, MS4A15, THOC6, POLRMT, F2R, RBFOX2, KRT18, TRIML2, MMP14

Decreased expression (908):
CLPTM1L, DYNLL1, CALM2, STMN1, WBP11, RPL12, RTF2, COA4, TPM1, RPL3, YBX1, COX7A2L, EEF1D, RPL5, EIF3L, RPS8, HACD3, RPL7A, PCLAF, RPL27A, EEF1A1, JTB, NUP85, RHOBTB3, ARL6IP1,
TMEM106C, ACTG1, COX7C, RPS7, KRT10, PSMB5, TAF9, RNF34, RPL23, SLC25A21, TAF7, CREB3L4, CCNG1, RPL6, MAPRE1, AKIRIN1, MCUR1, MRPL33, COX7A2, RPS4X, SRFBP1, MAGEA12, ANAPC11, POTEF, METTL23,
RPS6, MED20, MRFAP1, SACK1D, HSBP1, YWHAQ, RPS3A, GTF2A2, ZNF706, DRAP1, APEX1, HNRNPDL, FTSJ1, PRPSAP2, OLA1, RPS27A, UBE2D2, SNX5, RPL19, DDX17, UBE2E3, RPL32, COMMD1, CSDE1, NAE1,
PRAME, SND1, ELAVL1, RPL34, DNAJA1, ILF2, MCMBP, CDKN3, RPL4, NBEAL1, PHLDB2, CHCHD2, GNAS, PRKRA, RPS20, HNRNPA2B1, SMIM19, TLK2, PRPF4, MAGED1, JPT1, TMSB4X, RCAN3, RPL30, GMFB,
PNMA1, PSMA1, RRM2, NACA, ID1, TFDP1, MED8, TUBA1C, DR1, B2M, PITPNB, RPL7, TARDBP, TPT1, MTHFD2, ANP32B, TFG, CCNA2, LRRC37B, SRSF9, CBFB, GPN1, MYCBP, ETFA, RAN,
MSL3, G3BP1, C8orf88, INPP5F, NBDY, RUSC1, IPO11, PTTG1, PSMB1, MIA3, CIAO2A, MAEA, CYCS, BROX, MRPL9, RPL10A, HNRNPAB, DAZAP2, PUF60, GTF3A, ANXA7, CHCHD1, NEK2, SEPHS1, NDUFS1,
RPL17-C18orf32, PLCE1, SERF1A, COMMD7, MTMR9, ZNF451, NLRP2B, YRDC, CDC42, CBX1, NAA40, COPS9, ANXA1, CKS2, ITGAE, TOMM5, MRPL57, SEC11C, HNRNPA3, TIMM10, ZNF133, FBXO7, ARMC10, PIF1, SNRPA1,
RPL9, RABEPK, FKBP3, HMGA2, YBX3, PAPSS1, SEC61B, SELENOH, RAP1GAP2, VAMP7, TMEM11, BRD8, RPLP0, PREPL, RCC2, MAGEA4, NOLC1, JPT2, MRPL20, KTN1, PFN2, GOPC, ATP5PB, SUPT7L, CDC25A,
SLC35B1, UQCRFS1, MCM3, EIF4A2, SOD1, NIFK, KIF9, CCT6A, ATMIN, EIF1, SNRPC, NOL7, HINT1, RBM3, CMAS, KCNH8, FEN1, NFKBIA, ATP5F1B, USP1, ZNF410, AKR1B1, PRDX1, TOMM7, AP3M1,
CKAP2L, LAMTOR5, CDK4, SLIRP, GRK3, NDUFS3, MRPS16, SDF2L1, LUC7L, TXNDC5, RPS23, SMIM13, ISCA2, MRPS7, G3BP2, TACC3, LSM5, NIP7, RAP1GDS1, PIGW, UQCRH, BLVRA, ANXA5, RAB5IF, SNRPB2,
PKP4, TXNL4A, UBE2Z, SUMO2, ANXA2, RBPMS2, ST20-MTHFS, SMIM44, RNF44, ACTL6A, EIF4G2, XRCC6, PLIN4, MAGEA3, DPH5, TMEM138, EIF2B2, CCNC, RING1, PPM1G, UBE2J1, ENTR1, FARSB, SLC25A51, PFDN1,
MNAT1, SKP1, MRGBP, USP47, HOMER2, AURKA, MAPK1, PDCD2, ZNF655, SSBP1, EBNA1BP2, HNRNPD, WASHC5, TMED10, PTK2, MAZ, DCTPP1, CANT1, MED10, SPAG5, RABL2A, RARS2, IER5, COMMD6, PSRC1,
PSMG2, TAF13, NSD2, SARAF, DDX1, FTH1, SYNRG, SPAG9, GTF2IRD1, PITHD1, BCCIP, SS18L2, TCF12, EIF3F, NIPSNAP2, RPS13, NCBP2AS2, HNRNPA1, SEL1L, UGDH, NDN, NENF, GPR108, WARS2, BIRC5,
GNAI3, CENPS-CORT, ZDHHC7, TUBA1B, KIF5B, PICALM, SSH2, PGRMC1, CTPS1, NDUFB2, CBX5, UQCRQ, PRDX3, MRPL43, IDS, SDF2, EIF3H, DSN1, SDR39U1, AAMP, BET1, ZKSCAN5, HADH, GABARAPL2, SKA2,
CCDC117, PXMP2, AZIN2, NDUFA12, MRPS23, RAB5A, KPNA2, SDR42E1, RPL36AL, SAC3D1, TLNRD1, KDM4A, NAP1L1, GLS2, POLR3K, PHF19, RACK1, COMMD5, PDPK1, SMAD3, BUB1B, ELAC2, CHORDC1, ZNF71, BDH1,
MESD, TUSC1, CBY1, ZFAND3, WDR73, LMAN2, BTN3A3, MICAL3, DHX9, CLNS1A, DEPDC1B, WDR45B, PHIP, SFXN1, YWHAZ, RPS21, MAD2L1, PPP6R3, HIF1A, METAP1, CCDC43, SRSF7, MARK3, EIF3J, PPIF,
EID1, SP2, RGS10, NDUFB9, ANXA3, POLR1A, PSMC2, MYO5B, FSTL1, CDCA3, COXFA4, YME1L1, MPC2, COMMD3, FKBP5, CCAR1, CBX3, SRSF6, SRSF3, FOXD1, SESN3, METAP2, FLRT2, INTS10, NASP,
USP14, ZNF32, RNF185, RPL10L, RP9, CEBPG, SNRPG, MYL6, MELK, THEM4, SDHAF3, CHIC2, NDUFB3, DNAJA4, PPP1R11, ATP5PF, HNRNPR, NACA2, XAGE1A, PHF21A, SPG21, GAPVD1, PDZD8, INO80, NRAS,
BEX2, CCDC51, NNT, GGPS1, SUPV3L1, SRP19, CERS6, MYL12A, SKA1, ENDOD1, SLC41A1, SRSF2, SLC39A9, PCBP1, GGCX, SYCP2, ELP6, SMIM26, STRBP, ALKBH3, C1orf53, NUF2, NSD3, GON7, TNIP2,
CTDSP2, TYMS, TRIM68, GHITM, ACER3, MAP2K1, RBX1, NME6, RPL22L1, FAM53B, ZMAT2, YTHDF3, ACAA2, RAP1B, RPL26, PCBD1, HNRNPH1, RAVER2, EIF5A2, ZCCHC3, GGT1, TPGS2, QDPR, TENT4A, NONO,
NAPG, HAUS1, DLL3, PJA1, PABPC1L, SWI5, UBE2Q2, SAV1, FBXL3, TRIM16, NKTR, PPY, COPRS, PTMA, ZBTB5, MPLKIP, BYSL, RRAD, PURB, SERPINE1, VPS72, UBA3, DNMT1, KIF1B, TINF2,
IDE, SLAIN2, PABPC4, IQCC, ARPP19, TIMM23, CCNL2, LRRC58, PRPF19, TCF7L2, WBP1L, MORF4L1, NUP214, REST, ASDURF, LRPPRC, RPRD1B, OGFRL1, VBP1, SEC13, FAR1, SUMO1, HACD2, TMED3, KRIT1,
TOP2A, MEPCE, CREB3L1, XPO1, MYEOV, RMI2, TIAM2, HSP90AB1, PHF20L1, E2F7, SFPQ, DDX27, MTPN, MRPL44, UXT, ASRGL1, PRKCH, SPPL3, ZPR1, KMT2E, DENND3, C2CD3, SGCB, NRDC, PPA1,
PSMA2, CCT5, MBOAT2, RLIM, MTERF4, UNKL, NABP2, PPP1CC, CCNB2, FAM117A, BTF3L4, POLR2M, YWHAG, LMCD1, PABPC1, SNRPD3, UBE3C, ABI1, PDSS1, CGGBP1, HTATSF1, R3HDM1, CEP55, CCDC90B, TUBA1A,
SLBP, MAT2B, GTF2E2, RCL1, MTHFD1L, SPA17, KIAA0232, EID2B, SIN3A, DIMT1, DNAJC13, PSMG3, ERGIC2, WWC2, DTD1, COG2, PNO1, MRRF, LDHD, FBXO5, ZDHHC6, DYRK2, SLC25A43, HP1BP3, KANK1,
SRP14, YTHDF1, DYNLL2, RBBP5, SLC25A5, IMMT, PHF10, MRPL3, MRM2, CENPF, USP13, SAP30L, ZNF207, MRAS, ZSCAN29, TIMM8A, WDR33, NDUFS8, NBPF1, PRICKLE2, DDX5, GDI2, ST13, AEBP2, ZFR,
TUBB6, SYNCRIP, ANO6, CCT4, KDELR3, DNM1L, UBE2K, SETD6, NUDT5, PIP4K2B, MRPL14, HNRNPF, PTPMT1, TSLIG3A, EIF5, CYFIP1, COA3, HDAC1, CYTL1, NPM3, POMGNT2, ATP5F1C, TASOR2, AKR1C3, NDUFAF4,
PDE12, DCUN1D5, CREM, RNF103-CHMP3, HS6ST1, NSA2, HSCB, B4GALT7, RPS6KB1, C1GALT1, BNIP2, C15orf61, RNF141, SIVA1, SMPD2, CENPW, CMSS1, HUWE1, ATP5PO, TMEM218, AP1G1, HEMK1, SRSF5, CDCA8, KAZN,
FAM32A, KIF20A, USP21, MMD, RTN3, TGIF2, SMIM3, RPS15A, LAPTM4B, FYTTD1, RPL36, NCOR1, EID2, HAX1, IPO5, XRN2, RAD51, ARID5B, RNF11, MED13, CNOT1, DHRS2, IFT52, STX3, MARVELD1,
SOCS4, LSM10, MKRN2, SUB1, MTCH1, PTPN14, ATP6V1G1, FAM156B, HERPUD1, THAP11, CDV3, PGM3, RYK, RRAS2, POP5, MOB4, PAGE2, DYNC1H1, RIMS3, FTSJ3, MKKS, GABPB1, COASY, DHRS13, SPATS2L,
RPE, NOP56, NGDN, TRMT10C, YWHAH, SEPTIN2, VRK3, PARK7, MYBBP1A, PBDC1, TVP23C-CDRT4, RHOA, UBXN7, MAGEC1, NELFE, PYURF, BTBD10, AAGAB, SNX14, CTNNAL1, TSLIG2, ALG2, IST1, PPM1N, DLGAP5,
MAST3, PTPRK, TMED5, HAT1, MAN2B2, CRELD2, AFDN, COLEC12, TIPRL, SOD2, RSAD1, MAPK1IP1L, MPP7, RBCK1, NAT10, TRIP13, MBD5, ZNF581, GLI2, TMEM14B, STAT1, METTL4, CNOT8, XRCC5, RPS12,
MRPL50, DNAJC9, RPL39, CDKN2C, EIF3M, UBFD1, TOR3A, FOXC1, NADK, AK1, CCDC50, PPP2CB, FAIM, NIN, DNAJC5, NUP160, SNRPF, TBCEL, PIM3, RSL24D1, FAM222B, ANKRD11, SET, SERPINF1, AMFR,
VMP1, SLC29A1, CLIP4, HSPA5, ATIC, MPC1, WTAP, URGCP-MRPS24, DBI, COX7B, PIK3R4, ACTN1, AQP11, IL17B, IFNGR1, SVIP, HNRNPM, RBM15, POP7, CMC4, SPATA2, ADAM9, MRPS27, RPS28, BRPF3,
PTTG1IP, PDCD5, DNAJC14, UBE2V2, SP100, TRIAP1, TMA7, NDUFAF2, ZNF518B, RCOR1, METTL2A, LAP3, DCAF16, BMS1, DERA, CKLF, USP48, HSPA1A, NDUFA6, ITGAV, TMEM98, CCDC134, SLC25A2, RBMXL1, ABHD10,
NFIB, SNX2, MORN4, LSM1, RBM12, PDXDC1, ORC6, EIF3B, ZNF580, ANKFY1, CSNK2A2, SRGAP2C, ATRAID, EDA2R, CDC42BPB, LIN7B, ZNF84, ADNP, CRYAB, B4GAT1, MAGEF1, SPTY2D1, PAICS, SPC25, RSPH9,
COA1, CCDC152, POLE3, SELENOT, C8orf58, AKR1B10, COX17, AASDHPPT
